CNR2
Homo sapiens, Harmonizome dataset LINCS L1000 CMAP CRISPR Knockout Consensus Signatures

cannabinoid receptor 2 (macrophage). The cannabinoid delta-9-tetrahydrocannabinol is the principal psychoactive ingredient of marijuana. The proteins encoded by this gene and the cannabinoid receptor 1 (brain) (CNR1) gene have the characteristics of a guanine nucleotide-binding protein (G-protein)-coupled receptor for cannabinoids. They inhibit adenylate cyclase activity in a dose-dependent, stereoselective, and pertussis toxin-sensitive manner. These proteins have been found to be involved in the cannabinoid-induced CNS effects (including alterations in mood and cognition) experienced by users of marijuana. The cannabinoid receptors are members of family 1 of the G-protein-coupled receptors. [provided by RefSeq, Jul 2008] (NCBI Entrez Gene Database, 1269)

Link: https://ncbi.nlm.nih.gov/gene/1269
Set type: gene perturbation
Association: gene-gene associations by differential expression of gene A following perturbation of gene B
Measurement: gene expression by L1000 assay

Increased expression (249):
CXCL12, PRDX2, HOXC6, LYPLA1, G0S2, FABP4, LCP1, ARG1, RFC5, CAV1, POLE2, CAV2, NIBAN1, HLA-DPA1, CXCR4, MYB, AQP3, CRABP2, GATM, IGFBP5, ACAT2, PPARG, GATA2, XIC, MDFIC,
CXCL14, CDKN1C, ARHGDIB, ISOC1, MCOLN1, PDE2A, RAPGEF5, BGN, CEP15, CSF2RB, OLFML2B, HLA-DRA, ESR1, DHCR24, XPO7, THBS1, SDHD, EPN2, ZHX2, KRT1, MAFB, CLIC5, PODXL, TACSTD2, SRGN,
SKP1, ANXA3, SERPINB4, GPR37, MAB21L2, CTNNAL1, ZW10, THBD, DCK, ZNF423, TMSB15A, SELENBP1, GABARAPL2, MFHAS1, ACAT1, SHMT1, EAPP, MAL, TOB1, CHCHD7, CSRP2, WFS1, PKIA, PLEKHF2, ANO1,
WIPF1, AOPEP, ALCAM, PBK, HADHA, ABHD6, KLK8, CD74, GCA, F2RL1, GBA3, SPRR2B, NELL1, FZD6, SLC25A13, MRPL36, CETN3, SYNE2, TPBG, IL15, OIP5, SLC2A4RG, CLNS1A, LY75, S100P,
SPTSSA, ESD, CTSC, PLAAT4, PDIA3, MACIR, CD48, CHST12, HLA-DRB1, TNS1, AUTS2, PCTP, CGRRF1, STEAP1, DEFA4, PRDX3, ZFAND1, IGFBP4, ENPP4, CRYZ, PUS7, WIPI1, RASGRP1, LCN2, CCNG1,
DPYD, PIP4K2A, ARHGAP29, MRPL16, POGLUT2, CRISP3, GGH, TOR1A, NINJ2, HP, GAS1, IFITM1, IMPA2, PCP4, DNASE1L3, FMO1, GEM, LY6D, B3GNT2, HIP1, OAT, HOXA11, PRR5L, CYTL1, CHAC1,
SLPI, PDZK1, PRR7, SAV1, CITED2, BAG3, MAD2L1, MTHFD1, WASHC4, STOM, MRPL19, FCN1, CRLF3, DAXX, P2RX5, FCGR3B, SDC1, KIF5C, SNCA, CPVL, CHD7, MTUS1, GREM1, G3BP1, PRKAR2B,
TEK, EMP2, RPS6KA2, RPL26, SPRR1A, S1PR1, MYCN, FECH, MDK, CCDC47, FBP1, HTATIP2, ICAM2, MRFAP1L1, SLURP1, TMEM38B, ASPN, PDZD8, SLC39A8, PI3, IL11RA, KRCC1, LGALS13, MEOX1, PTGER3,
CFI, AIF1, UGT2B28, PPIF, GZMK, NUDT21, C7, HCLS1, NCAM1, RDX, SKIC8, CDK1, SLC25A32, NID1, HBD, BZW2, FGFBP1, DSG3, RFX5, NPR3, ALG8, DNA2, REXO2, CEL, ATP8A1,
HCRTR1, SRSF1, HAT1, FAM3C, HIBCH, MAT2B, YWHAB, AP3S1, PCYOX1L, CAMLG, STC1, SLC75A1, ERG, CHEK1, PLCB3, MINPP1, PIGC, TREM1, APOBEC3B, TSPAN3, PSTPIP2, LRP2, HOMER3, IL2RG

Decreased expression (249):
MAGEA3 RPS4Y1 MBOAT7 DNM1L KRT18 EGR1 SERPINF1 COPS7A GPRC5B TGFBI EZR SPRED2 MBNL2 BIK CDKN1A NPIPB3 HSPH1 MN1 EPS8 CXCL2 ECM1 TNS3 JCHAIN JUNB HSPA1A
MVP HSD17B2 PFKP ITGAV CTSH GABARAPL1 RELB MTCL1 TPM2 SERPINA1 ST3GAL5 FOSB PDHX ST18 PRAME SERPINA3 MYBPC1 NR4A2 MT1G GPRC5A CHGB ITPR3 SRC FNDC3B GALE
KRT7 QPCT KCNN4 PLEKHA5 TRAF3IP2 GJA1 AMIGO2 HERC6 DRAM1 FUT9 TCTA MAGEB2 AP2B1 HMGCS1 COMT MAGEA12 PLCB4 MXRA7 AKAP8 ZNF395 IFI6 CST3 CCL20 LOXL2 DNAJA3
GADD45A ADAMTS1 TENT5A ENO2 MSMB KRAS ODAM ATP9A MT1E AGR2 AKAP12 PSCA NT5E FOSL2 TM9SF3 INA INPP4B USP18 MX1 REV3L PLOD2 SLC7A5 CXCL13 SLC18A1 CTSE
NUPR1 FTH1 ABHD4 FXR1 DDX3Y SYT1 ACOX2 IFI44L SV2B UBE2L6 PGC MARS1 NOP2 NQO1 GBP2 CEMIP GCC2 NPEPL1 CLIP3 TNFAIP2 RANBP2 PKM CCDC88A TXLNA GRIA2
MLF2 AXL MKNK1 TNFRSF12A NR0B1 LHFPL2 APOLD1 PMAIP1 SPTAN1 DUSP2 GNA11 PON3 FUCA1 CSNK1D KRT19 ADGRE5 RBCK1 PIEZO2 NINJ1 RAB3B SLC2A6 COL4A6 CHGA IL6 LGALS4
GRN DMD IGFBP6 APOC1 CTSB ZMYM2 DRC9 SIK1 PLD3 TRPA1 PPFIBP2 INSL3 ABCA1 ANKRD10 PDXK APOL1 MX2 CDC42 NXT2 RRAS PI4KA RNASE2 ASNS FNBP1L PPP2R1A
PXN SNX10 RHOBTB3 SINHCAF CLTB GPX1 WSB2 KIF3B CHMP4A UBR4 ALDH1A1 PLCB1 LGALS3 MMP1 BTG2 NR4A1 ME3 NRDC TAPBPL DEPP1 BEX1 IRS2 GABRP VGLL4 GOLGB1
AMPH MAGEA4 AREG DYNC1LI2 STAM TIMM17B SPP1 DDRGK1 SLC2A3 SLC38A1 ITGA5 APOD ATP2B1 KDM5D GPER1 SDC4 IDH3B C2CD2 DCN FBXL14 NUDC PLXNB2 AP1M2 AGPS ETHE1
ETNK1 NBL1 RAP1GAP2 NEAT1 RBKS RAB13 DYNC1I1 CXCL11 SLC20A1 WDR13 RNF19B CACNA1A MT1X SULT1A2 DHRS3 GPNMB ESF1 SULT1C2 GTF2H3 STRAP FBXW7 NECTIN2 ABCC5 KLC1
